# CPC014 PC3 24H-s1266-10.0

Organism: Homo sapiens
Source: Enrichr library LINCS L1000 Chem Pert
Set type: genes differentially expressed after treatment with a drug or compound
Resource: https://clue.io/

Up-regulated or higher (27):
- ACTL7A (actin like 7A)
- ALG12 (ALG12 alpha-1,6-mannosyltransferase)
- APOF (apolipoprotein F)
- B4GALT1 (beta-1,4-galactosyltransferase 1)
- BHLHE40 (basic helix-loop-helix family member e40)
- CAPN10 (calpain 10)
- CEBPD (CCAAT enhancer binding protein delta)
- CLDN18 (claudin 18)
- CRBN (cereblon)
- CRH (corticotropin releasing hormone)
- CTAGE11P (CTAGE family member 11, pseudogene)
- DPT (dermatopontin)
- DST (dystonin)
- DUSP22 (dual specificity phosphatase 22)
- EPHA3 (EPH receptor A3)
- HSPA1L (heat shock protein family A (Hsp70) member 1 like)
- IFNGR1 (interferon gamma receptor 1)
- IRS4 (insulin receptor substrate 4)
- ITGAE (integrin subunit alpha E)
- KRT84 (keratin 84)
- MARS1 (methionyl-tRNA synthetase 1)
- NFIB (nuclear factor I B)
- NPAS1 (neuronal PAS domain protein 1)
- POP4 (POP4 ribonuclease P/MRP subunit)
- PPFIBP1 (PPFIB scaffold protein 1)
- RASA1 (RAS p21 protein activator 1)
- RTL8C (retrotransposon Gag like 8C)

Down-regulated or lower (31):
UBE3C, GJB5, PTPRC, BATF, ALOX12B, GUCY1A2, AMH, CD86, ARL1, HLTF, ADCY2, GRN, JMJD6, STAT5B, CHRNA3, CDKN2AIP, LAGE3, GPC4, ADAMTS7, PRKCD, CAT, DSCC1, GPX7, ASNS, GAP43,
ESRRA, ITGB3BP, ALOX12, CDC16, EED, DNAH9
